Gene list: ULK-101_SW48
Species: Homo sapiens
Database: Harmonizome dataset Tahoe Therapeutics Tahoe 100M Perturbation Atlas
Description: ULK-101 perturbation in SW48 cell line (Tahoe Therapeutics)
Set type: drug perturbation
Association: gene-drug perturbation associations by differential expression of gene following drug perturbation
Measurement: gene expression by RNA-seq

Increased expression (100):
HSP90AA1 EGFR ITGA2 PHLDA1 LAMA4 LMO7 HMGA2 BIRC3 LAMC2 SNX9 HSP90AB1 RCOR1 PLAUR YWHAZ USP9X NCEH1 PDE4B AHNAK SERPINB1 FAT1 AREG TOP2A DSPP ITPKC SLC4A7
ATXN1 FOSL1 RAPGEF2 DCBLD2 FOS EEF2 MYO5B EZR IMMP2L SGMS2 OSBPL10 HPGD P4HA1 CCSER1 FHL2 NPM1 SMAD3 NFKB1 SMYD3 KLF6 ARL5B NFKBIA GCLC NUP50 ITPRID2
FERMT1 TPM3 ARL6IP1 NAV2 CENPF MFHAS1 VMP1 SORL1 MGAT5 LDHA MAP3K20 MPP2 ITGA6 SGPP2 ITGB1 JARID2 ESYT2 PCBP2 CD55 SVIL CDCP1 KIAA0040 RNASEH2A SCFD1 ANXA1
SERBP1 HNRNPA1 ABR SH3RF2 SLC5A3 FOXO1 DPY19L1 OSBPL8 AGTPBP1 CDC42BPB EIF4G1 CD83 SEL1L3 ATP2B1 TSC22D1 FZR1 PPP3CA EREG PTBP3 HSPA8 DIAPH3 RBPJ EEF1A1 USP47 PPP1CC

Decreased expression (100):
- PTMA (prothymosin alpha)
- TPT1 (tumor protein, translationally-controlled 1)
- RPL35A (ribosomal protein L35a)
- RPL37A (ribosomal protein L37a)
- RPS6 (ribosomal protein S6)
- RPS29 (ribosomal protein S29)
- GAPDH (glyceraldehyde-3-phosphate dehydrogenase)
- RPL34 (ribosomal protein L34)
- TMSB10 (thymosin beta 10)
- RPS8 (ribosomal protein S8)
- RPLP2 (ribosomal protein lateral stalk subunit P2)
- ACTG1 (actin gamma 1)
- RPL31 (ribosomal protein L31)
- RPL9 (ribosomal protein L9)
- RPS12 (ribosomal protein S12)
- RPS25 (ribosomal protein S25)
- RPLP1 (ribosomal protein lateral stalk subunit P1)
- RPS24 (ribosomal protein S24)
- RPS27A (ribosomal protein S27a)
- RPL7A (ribosomal protein L7a)
- VCL (vinculin)
- RPL13A (ribosomal protein L13a)
- RPS3 (ribosomal protein S3)
- SCD (stearoyl-CoA desaturase)
- RPL38 (ribosomal protein L38)
- FTL (ferritin light chain)
- HLA-B (major histocompatibility complex, class I, B)
- RPL11 (ribosomal protein L11)
- HDAC2 (histone deacetylase 2)
- RPS13 (ribosomal protein S13)
- FHIT (fragile histidine triad diadenosine triphosphatase)
- RPS17 (ribosomal protein S17)
- IER3 (immediate early response 3)
- VIM (vimentin)
- RPS21 (ribosomal protein S21)
- RPS14 (ribosomal protein S14)
- HNRNPH1 (heterogeneous nuclear ribonucleoprotein H1)
- RPL26 (ribosomal protein L26)
- NAP1L1 (nucleosome assembly protein 1 like 1)
- SETD5 (SET domain containing 5)
- RPL36 (ribosomal protein L36)
- EIF1 (eukaryotic translation initiation factor 1)
- RPS19 (ribosomal protein S19)
- CUX1 (cut like homeobox 1)
- RPL23 (ribosomal protein L23)
- RPL36A (ribosomal protein L36a)
- RPS23 (ribosomal protein S23)
- ANKRD11 (ankyrin repeat domain 11)
- RPS15 (ribosomal protein S15)
- CALR (calreticulin)
- RPL28 (ribosomal protein L28)
- TAF1D (TATA-box binding protein associated factor, RNA polymerase I subunit D)
- ZCCHC7 (zinc finger CCHC-type containing 7)
- RPS10 (ribosomal protein S10)
- HLA-A (major histocompatibility complex, class I, A)
- NACA (nascent polypeptide associated complex subunit alpha)
- SRSF11 (serine and arginine rich splicing factor 11)
- RPS11 (ribosomal protein S11)
- FRAS1 (Fraser extracellular matrix complex subunit 1)
- H3-3B (H3.3 histone B)
- RPL27A (ribosomal protein L27a)
- RPS16 (ribosomal protein S16)
- TAF15 (TATA-box binding protein associated factor 15)
- PNISR (PNN interacting serine and arginine rich protein)
- RPL17-C18orf32 (RPL17-C18orf32 readthrough)
- RPL37 (ribosomal protein L37)
- RPL32 (ribosomal protein L32)
- P4HB (prolyl 4-hydroxylase subunit beta)
- S100A6 (S100 calcium binding protein A6)
- RPS5 (ribosomal protein S5)
- EIF5B (eukaryotic translation initiation factor 5B)
- HSP90B1 (heat shock protein 90 beta family member 1)
- RPS27 (ribosomal protein S27)
- RPS20 (ribosomal protein S20)
- POLR2A (RNA polymerase II subunit A)
- TANC1 (tetratricopeptide repeat, ankyrin repeat and coiled-coil containing 1)
- RAB1A (RAB1A, member RAS oncogene family)
- PDXK (pyridoxal kinase)
- LAMB3 (laminin subunit beta 3)
- OFD1 (OFD1 centriole and centriolar satellite protein)
- RAD51B (RAD51 paralog B)
- RERE (arginine-glutamic acid dipeptide repeats)
- CD36 (CD36 molecule (CD36 blood group))
- UQCRB (ubiquinol-cytochrome c reductase binding protein)
- RPL19 (ribosomal protein L19)
- ANKHD1 (ankyrin repeat and KH domain containing 1)
- GARS1 (glycyl-tRNA synthetase 1)
- AOPEP (aminopeptidase O (putative))
- COX4I1 (cytochrome c oxidase subunit 4I1)
- NKTR (natural killer cell triggering receptor)
- RPL12 (ribosomal protein L12)
- TOMM20 (translocase of outer mitochondrial membrane 20)
- RBM39 (RNA binding motif protein 39)
- EIF2S2 (eukaryotic translation initiation factor 2 subunit beta)
- PACS1 (phosphofurin acidic cluster sorting protein 1)
- RPL15 (ribosomal protein L15)
- KPNB1 (karyopherin subunit beta 1)
- EEF1D (eukaryotic translation elongation factor 1 delta)
- TBC1D22A (TBC1 domain family member 22A)
- LRP8 (LDL receptor related protein 8)
